Organism: Homo sapiens
Source: Enrichr library LINCS L1000 Chem Pert Consensus Sigs
Set type: genes differentially expressed after treatment with a drug or compound
Resource: https://maayanlab.cloud/sigcom-lincs/#/Download

Up-regulated or higher (249):
PRDX1, COL4A6, TIMM17B, TIMP4, TPD52L1, RGS4, KCNK1, BTN3A3, COQ8A, NFKBIB, KRAS, ABLIM1, LGMN, SELENOP, AUTS2, GNAS, CHORDC1, PLEKHJ1, PIM1, PGAM1, LAMB1, PPP1R1A, KDR, TENM3, IGLL1,
ACAA2, DUOX2, TRAF5, IFITM3, SLC75A1, ASPH, UBQLN2, EBNA1BP2, HSP90AA1, KDM5C, AMIGO2, CEACAM7, PLXNB2, DNAJA1, PTN, P3H2, DDX3X, PLA2G2A, SERPINA1, BLNK, UCHL1, TPBG, ASPM, MARCKSL1, SLC1A3,
AGAP1, MAP7, FRZB, ENPP2, GNG11, MAFB, MMP3, SCG2, SUN1, PSIP1, TBK1, MMP9, CDC20, CBX5, CD36, MLLT11, GYG2, NKX2-2, VCAM1, CP, UBE2C, PDGFC, ITGB3BP, PSMB9, HMGCS1,
HACD2, ELK3, CSRP2, LIN28A, CKS1B, PCSK1, PCK1, MMP1, GPRC5B, HSPA6, MDK, GPR37, PRDX4, NEK2, YME1L1, RARRES1, KIF14, ST6GAL1, SCG5, CD81, SPRY2, KRT15, PUM3, RASGRP3, ACTN2,
RIN2, SKP2, ALDH3A1, SLC2A3, MYL4, AKR1B10, TYMS, ITM2A, DNMT1, PODXL, AKR1C2, HSPH1, PAK6, COL5A2, RARRES2, MTA1, RGL1, RAP2A, NDRG1, PLAAT3, HSPA8, KLRK1, RGS3, ABCC4, ADM,
DEK, CNOT4, SERPINE2, CFB, KRT81, ACTA1, SCAND1, AKR1B1, LIPG, GLUL, CHMP4A, KRT8, MMP10, CDK1, PJA1, C3, ATP1A2, MMP7, ADIPOQ, GAP43, GALNT1, S100A13, SPRR3, EPHA3, CPNE1,
ANXA4, KRT18, ADIRF, G0S2, TNNC1, CDK4, CD69, SMC1A, ASS1, CEBPA, ADA, PLXND1, RALY, HBD, PCDH9, ERBB2, CHRDL1, CKM, HMMR, ANGPT1, TBC1D16, NTS, AKR1C1, ABCC3, IER5,
ACTC1, KRT13, IMPA2, PRKAR2B, SH3BGRL3, NDUFB2, VSNL1, CAST, HOPX, RFC5, OLFML2A, S100A7, PPP2R2B, TTC9, CA11, MATN2, VGLL4, PLIN1, TTN, TRIP13, PPP1R3C, STK26, SLC35G2, PIN4, HILPDA,
S100A9, RBP4, SSB, S100A10, LEF1, PLAAT4, DNAJB1, SERPING1, RGS5, LOXL2, NPY, CX3CR1, NDUFS6, ANXA1, SLN, MYOF, AKR1C3, GTPBP8, CHGB, CHAC1, CXADR, ID1, S100A8, ZFP36L1, CLU,
LIMCH1, MMD, TKT, KRT7, TOP2A, TSPAN13, TM4SF1, TGIF1, SMS, SPINK2, POLR2I, RAB13, CHI3L1, LCK, CRYAB, VLDLR, GRIA2, KIAA0753, LAT2, NCK1, KIF20A, CPE, CTNND1, PLK2

Down-regulated or lower (245):
CHSY1, NBPF10, ZMYND8, TACSTD2, HSPA13, WIPI1, ADAMTS5, PIP5K1A, UQCRH, PDCD4, CAPN3, THBS1, RAB32, AQP8, TCIM, RNF139, PEX11B, ECI2, SERPINA5, STRN3, GM2A, CAVIN3, ERO1A, TATDN2, MT1HL1,
JCHAIN, AVPI1, RGCC, SDC4, GALNT6, COL16A1, CTSK, DLD, VAT1, MT1H, FMO5, SFTPB, MT1G, RELB, ALDH1A2, STAT1, HMGCS2, WDTC1, DMD, RETN, CRISPLD2, P2RX4, UGCG, HSD11B2, TUFT1,
BPI, ME2, SCYL2, DEFB1, MSRB1, CA6, DCXR, BAD, KAT7, EGR1, WFDC1, MYO1D, REV3L, TUBB6, YY1AP1, CETN3, MCOLN3, KCTD12, PRAME, SLC30A5, AREG, ARFGAP3, MAMLD1, TRPV2, PIP,
ASNS, ANKRD28, HERPUD1, MYH11, GPER1, GREB1, OXA1L, KCNJ15, ASRGL1, IARS2, P4HB, SPARC, MAP3K1, ALOX5AP, MLANA, CYP4B1, ITGBL1, GNAQ, PHACTR1, CAPG, CTSH, ATP12A, LGALS1, PLEKHB1, EIF4G1,
RUBCNL, COG2, EIF5, KLK11, MAP4K3, TGFBR2, CRK, GNPTAB, ATP10A, APOLD1, CCNB1, FBP1, MGA, MTCL1, SLC39A4, TES, COL3A1, MED13L, ANXA6, CNOT6, CD55, CPQ, PTGIS, SNAPC1, EAPP,
SCN3A, ZNF654, RUNX1, PHACTR4, EPCAM, FCHSD2, IRF7, MT1X, E2F2, SERF2, SLC6A8, KLF7, TYRP1, DENND5A, CNIH1, CDKN2C, HSPA2, HADHB, FKBP5, AEBP1, SERPINF1, MT1E, PLIN2, PDZK1, LTBP3,
KDM5D, SLC24A3, EHF, ANPEP, MMP19, MFAP5, RPS6KA2, MX1, MT1M, SRPX, RAB38, PTGES, SLA, SCUBE2, TRAPPC3, CBLB, DDIT4, ARG1, RUFY3, HIPK1, INPP5F, TIMP2, TRIM44, USP6NL, MT1F,
SLC47A1, RAD51C, MS4A3, RAB11FIP1, PCK2, F2RL1, IL16, COPB2, TOR1A, CHIC2, ENTPD1, SEPHS2, ACP5, SLC16A6, PLAT, CEP170, DPP8, CLEC5A, CYP51A1, FHOD3, ATP1A1, EIF3M, ATAD2, POSTN, ADAMTS1,
PRG2, TGFBR3, LTBP2, PLP2, RFNG, SYTL2, ZNF134, TYR, ERBIN, NAAA, IRF9, FYCO1, PDPK1, SSR3, CDH1, RPS4Y1, CEACAM8, SORL1, IFI6, ABCG1, EIF5A, HAL, SYNGR3, DCTN4, PLXNC1,
IL6ST, KPNA6, TIMM9, DYNC1H1, RBKS, LRRC31, FRY, DSC1, HIP1R, MAPK13, ZNF586, FBLN5, MSX1, TKTL1, CCN2, KLHDC2, SCNN1A, HOOK2, RGS1, TCN1

Gene set: KDM-096
